Organism: Mus musculus (genes given as human orthologs)
Source: Harmonizome dataset RummaGEO Gene Perturbation Signatures
Set type: gene perturbation
Association: gene-gene perturbation associations by differential expression of genes across RNA-seq samples from NCBI GEO
Measurement: gene expression by RNA-seq

Increased expression (109):
- TSPAN14 (tetraspanin 14)
- PLEKHG2 (pleckstrin homology and RhoGEF domain containing G2)
- GPR152 (G protein-coupled receptor 152)
- SPAG6 (sperm associated antigen 6)
- GOLGB1 (golgin B1)
- SQSTM1 (sequestosome 1)
- SARAF (store-operated calcium entry associated regulatory factor)
- JARID2 (jumonji and AT-rich interaction domain containing 2)
- FOXJ1 (forkhead box J1)
- FOXO1 (forkhead box O1)
- LEMD2 (LEM domain nuclear envelope protein 2)
- GPRASP1 (G protein-coupled receptor associated sorting protein 1)
- IFT80 (intraflagellar transport 80)
- DMBX1 (diencephalon/mesencephalon homeobox 1)
- EVX1 (even-skipped homeobox 1)
- CREM (cAMP responsive element modulator)
- JUNB (JunB proto-oncogene, AP-1 transcription factor subunit)
- RELN (reelin)
- PPP1R15A (protein phosphatase 1 regulatory subunit 15A)
- PIM1 (Pim-1 proto-oncogene, serine/threonine kinase)
- NFKBIA (NFKB inhibitor alpha)
- KANSL3 (KAT8 regulatory NSL complex subunit 3)
- PCMTD1 (protein-L-isoaspartate (D-aspartate) O-methyltransferase domain containing 1)
- PNRC1 (proline rich nuclear receptor coactivator 1)
- ITM2B (integral membrane protein 2B)
- OGT (O-linked N-acetylglucosamine (GlcNAc) transferase)
- KDM3A (lysine demethylase 3A)
- ITPKB (inositol-trisphosphate 3-kinase B)
- ZSCAN26 (zinc finger and SCAN domain containing 26)
- CCDC28A (coiled-coil domain containing 28A)
- SLK (STE20 like kinase)
- ASMT (acetylserotonin O-methyltransferase)
- MKRN1 (makorin ring finger protein 1)
- KANSL1L (KAT8 regulatory NSL complex subunit 1 like)
- P2RY14 (purinergic receptor P2Y14)
- VOPP1 (VOPP1 WW domain binding protein)
- TUT7 (terminal uridylyl transferase 7)
- LMBRD1 (LMBR1 domain containing 1)
- VPS37B (VPS37B subunit of ESCRT-I)
- NXF1 (nuclear RNA export factor 1)
- ZNF263 (zinc finger protein 263)
- IL17RA (interleukin 17 receptor A)
- FAM107B (family with sequence similarity 107 member B)
- WBP1L (WW domain binding protein 1 like)
- CDHR4 (cadherin related family member 4)
- PBXIP1 (PBX homeobox interacting protein 1)
- BIRC2 (baculoviral IAP repeat containing 2)
- HTRA4 (HtrA serine peptidase 4)
- MEF2D (myocyte enhancer factor 2D)
- SERPINA12 (serpin family A member 12)
- FOXO4 (forkhead box O4)
- ADCY8 (adenylate cyclase 8)
- CRTC2 (CREB regulated transcription coactivator 2)
- MAU2 (MAU2 sister chromatid cohesion factor)
- GRAMD2B (GRAM domain containing 2B)
- MTMR10 (myotubularin related protein 10)
- TBC1D10A (TBC1 domain family member 10A)
- FCHSD1 (FCH and double SH3 domains 1)
- FBXL5 (F-box and leucine rich repeat protein 5)
- FOSL2 (FOS like 2, AP-1 transcription factor subunit)
- ARHGAP27 (Rho GTPase activating protein 27)
- SLC41A1 (solute carrier family 41 member 1)
- METTL17 (methyltransferase like 17)
- ZFP36L1 (ZFP36 like 1 zinc finger CCCH-type)
- TGIF1 (TGFB induced factor homeobox 1)
- SYVN1 (synoviolin 1)
- DEUP1 (deuterosome assembly protein 1)
- ZFP36 (ZFP36 zinc finger CCCH-type)
- OTUD5 (OTU deubiquitinase 5)
- PTPN22 (protein tyrosine phosphatase non-receptor type 22)
- PRKAB2 (protein kinase AMP-activated non-catalytic subunit beta 2)
- MAST4 (microtubule associated serine/threonine kinase family member 4)
- SKIC2 (SKI2 subunit of superkiller complex)
- CPED1 (cadherin like and PC-esterase domain containing 1)
- ZNF516 (zinc finger protein 516)
- ZNF703 (zinc finger protein 703)
- CPLX3 (complexin 3)
- FBRS (fibrosin)
- CCDC157 (coiled-coil domain containing 157)
- SLC37A3 (solute carrier family 37 member 3)
- GPR132 (G protein-coupled receptor 132)
- SULT4A1 (sulfotransferase family 4A member 1)
- NEURL3 (neuralized E3 ubiquitin protein ligase 3)
- NPY (neuropeptide Y)
- ZFAND3 (zinc finger AN1-type containing 3)
- KIAA0040 (KIAA0040)
- PLCXD2 (phosphatidylinositol specific phospholipase C X domain containing 2)
- PIP4P1 (phosphatidylinositol-4,5-bisphosphate 4-phosphatase 1)
- SUCO (SUN domain containing ossification factor)
- BCL6 (BCL6 transcription repressor)
- IP6K1 (inositol hexakisphosphate kinase 1)
- TNFAIP3 (TNF alpha induced protein 3)
- H1-2 (H1.2 linker histone, cluster member)
- FRS2 (fibroblast growth factor receptor substrate 2)
- IGSF10 (immunoglobulin superfamily member 10)
- TRIM41 (tripartite motif containing 41)
- VMP1 (vacuole membrane protein 1)
- GINM1 (glycosylated integral membrane protein 1)
- IL18R1 (interleukin 18 receptor 1)
- GPR107 (G protein-coupled receptor 107)
- DDX17 (DEAD-box helicase 17)
- RLF (RLF zinc finger)
- BTG2 (BTG anti-proliferation factor 2)
- ATG4B (autophagy related 4B cysteine peptidase)
- RHOF (ras homolog family member F, filopodia associated)
- GPAT3 (glycerol-3-phosphate acyltransferase 3)
- LMBR1L (limb development membrane protein 1 like)
- PARP8 (poly(ADP-ribose) polymerase family member 8)
- ZBTB10 (zinc finger and BTB domain containing 10)

Decreased expression (335):
AAAS, AARS1, AARSD1, ABHD14A, ABHD17A, ACAT1, ACOT7, ACP1, ACY1, ADA, ADARB1, ADH4, ADI1, ADRM1, AHSA1, ALDH9A1, ALDOA, ANAPC11, ANAPC5, ARFIP2, ARL2, ARL6, ATG9B, ATP5F1C, AVEN,
B4GALT5, BABAM2, BBS12, BCKDK, BLVRA, BORCS5, BRCA2, BRI3BP, BUB3, C15orf40, C19orf44, C8orf76, CAAP1, CALR, CAMKV, CBX5, CCDC90B, CDC123, CDC23, CDC25A, CDK4, CDT1, CENPK, CENPM, CENPW,
CHAF1B, CHCHD3, CHCHD6, CHLSN, CHTF18, CIP2A, CKAP2, COASY, COPS2, COPS3, COQ6, COQ7, CS, CSNK2B, CUTA, CWC27, CYRIB, DCLRE1A, DCPS, DCTD, DCTPP1, DDN, DLAT, DNAAF10, DNAAF2,
DNAJC9, DTD1, DTYMK, DYNLL2, EEF1AKMT1, EIF2A, EIF2B1, ELAVL1, ENAM, ENGASE, ENPEP, ERI1, ETFA, EZH2, FAAP24, FABP5, FBXL14, FBXO5, FBXW8, FKBP3, FKBP4, GALK1, GALK2, GALNS, GAPDH,
GARS1, GCAT, GCK, GEN1, GFM1, GINS3, GIPC1, GLO1, GLRX2, GNPDA1, GPAM, GPR33, GTF2A2, GTF2H3, GTF2H4, GTF3A, GTPBP10, GUF1, GUSB, H3C1, H6PD, HADH, HAT1, HAUS1, HAUS8,
HELLS, HEMK1, HIBCH, HIKESHI, HIRIP3, HMGN2, HMMR, HNRNPL, HNRNPM, HSD17B7, HUS1, IDH2, IFT27, IFT57, IRAG2, JMJD6, JPT2, KCTD13, KEAP1, KMT5A, KXD1, LACTB2, LIG1, LRRC59, LRWD1,
LZIC, MCM2, MCM3, MCM4, MCM5, MCM7, MCPH1, MCRS1, METRN, METTL26, MIPEP, MLH1, MMAB, MMACHC, MMS22L, MNAT1, MRE11, MRPL1, MRPL19, MRPL34, MRPL35, MRPL4, MRPL45, MRPL58, MRPS22,
MRPS24, MSH3, MTFR1, MTG1, MYG1, NAA10, NAA38, NABP2, NAGLU, NANS, NAP1L1, NDUFA8, NDUFA9, NDUFAF2, NEFH, NME7, NOL7, NONO, NPAS2, NPEPL1, NSMCE2, NUDCD1, NUDT5, NUP37, NUP42,
NXN, OGFOD3, OLA1, PABIR2, PABPC4, PALB2, PARK7, PARN, PDCL3, PDF, PDSS2, PECR, PGP, PHF19, PHGDH, PICK1, PIN1, PKM, PKMYT1, PLAC8L1, POC1A, POC1B, POLD1, POLD2, POLDIP2,
PPA2, PPIH, PPIL1, PPM1G, PPP1R13L, PPP5C, PRDX3, PRIM1, PRIM2, PRKCI, PSMA6, PSMC1, PSMC3, PSMD11, PSMD12, PSMD3, PSMD5, PSMD7, PSPH, PTPN6, PWWP3A, PYCR3, QRSL1, QSOX2, R3HCC1,
RAB42, RBM14, RBM34, RBMX2, RECQL, RFC1, RFC2, RFC3, RFC4, RFC5, RNASEH1, RNASEH2A, RNASEH2C, RNF113A, RPAP2, RPL3L, RSU1, RUMY1, RWDD2B, RWDD4, SDF2L1, SDHB, SEPHS1, SEPTIN2, SFXN2,
SKP2, SLC10A7, SLC25A10, SLC25A17, SLC25A39, SLC25A4, SLC25A46, SLC39A11, SNAP47, SND1, SRRT, SRSF1, SSU72, STOML2, SUV39H1, SYBU, TAF11, TARBP2, TBC1D5, TBCCD1, TEDC2, TFDP1, THG1L, THYN1, TIMELESS,
TIMM21, TKT, TMEM242, TMPO, TNPO2, TOMM40L, TPST1, TRMT5, TROAP, TRUB1, TSLIG3B, TUBA1B, TUBB, TUBB4B, TUBE1, TUBG1, TUSC3, TXNRD1, UBA2, UBE2S, UBE2T, UBLCP1, UBTF, UCHL5, USP37,
VAPB, VARS1, VPS29, VTI1A, VWA8, WDHD1, XRCC6, YBEY, YBX1, ZNF280B

Gene set: GSE151782_3_v_7_aim2_mouse
wt 24h strain background c57bl6 /variation stimulation anti cd3/cd28 spleen cd4+ cells vs aim2 / 3h strain background c57bl6 /variation stimulation anti cd3/cd28 spleen cd4+ cells ko (RummaGEO, )
Study: GSE151782
Link: https://rummageo.com/term-search?q=GSE151782
